Meningococcal infection C0025303 human GSE4646 sample 347
Homo sapiens, Enrichr library Disease Perturbations from GEO

Study: GSE4646
Set type: genes differentially expressed in disease samples or models against controls
Resource: http://www.ncbi.nlm.nih.gov/geo/

Up-regulated or higher (387):
RTN4 RPL27A EFNB2 BZW2 AKAP12 MT1E BZW1 CCT2 FTH1P5 SMAD7 ZMIZ1 ADAMTS1 ZFP36 GOLPH3 IL33R MMP1 SLC30A1 RPL28 CDK2AP1 PNP MARCKSL1 ESM1 EIF1 GRB10 MIR21
COX4I1 JUND SLC38A2 IL6 RPS16 RPS14 HSPG2 APLP2 CXCL1 SLC12A7 CXCL8 PELI1 GDF15 ACVR1 ZMAT3 MT1X RPL29 YRDC SOX4 CYC1 RPS7 TSPAN3 CNN3 MSN RPS29
GOT2 MMP10 HEY1 RPS13 MORF4 TAX1BP3 RPL31 YWHAZ WTAP SAMD4A THBS1 RACK1 RPS5 NEK7 F2RL1 MT1HL1 YTHDF1 KLF7 ANPEP EIF1B DENND5A RPS9 COXFA4 MAP2K1 ID2
TUBB6 SNRPG SEC61G PSMB3 MALL DSTN PLPP3 VCP NFKBIA COX7A2 GJA1 VEGFC COTL1 RPL21 EEF1A1P9 HBEGF YBX3 ID3 DAP PODXL PROCR CNIH1 RAB32 INSIG1 BHLHE40
ZFAND5 TRIM28 RPL36AL DDIT4 EIF2B2 VCAM1 ARPC1A UAP1 CSF2 PHB2 FOSL1 CCT3 RCN1 RPS8 TKT NFKB1 RPS27A MAP2K3 CTNNB1 EIF4A3 MARCKS ELF4 PCBP2 RNF11 CDH5
ZNF706 TFPI2 SAT1 PFKFB3 RPS3 MAPK6 IFNGR2 EMP1 RPL18AP3 RPS21 ATP5F1E ILF2 APP EIF4G2 UBE3C ZYX PTMA ENC1 UQCRH YBX1 SLC25A32 RPS6KA2 PPIB LOX NR3C1
RPL35A PERP DYSF PLAU F3 RAB5IF PARK7 BPGM RPS26 PPP1R15A RPL39 SPHK1 STC2 RPL23 PXDC1 JAG2 TMEM123 RPS25 VWF CDK17 LAMC1 PABPC4 CALR DPYSL2 DAAM1
SGK1 CEBPD TJP2 RPL10A PGF HNRNPA2B1 ODC1 MT2A RHOC NME1 MIR1244-3 SMAP1 SRGN DUSP6 RPL36A RPS27 PFKP KDM3A DNAJA1 KDELR2 ICAM1 RPL37 RHOB PRSS23 BMP2
MAFF MCAM CD69 S100A6 ATP13A3 CST3 ADGRG1 RPS27L OAZ1 YIPF5 H2AZ1 TNFRSF10B GPI TPM4 CCL20 TMSB4X ADNP MYL6 ENG ATF3 SLC7A11 RPS4X FILIP1L BAG3 ACLY
ARHGDIB IRF1 KLF6 TNFAIP3 CKS2 FAM168B ABL1 TNIP1 HHEX RHOA MT1H SSR2 LDHA CAB39 SRPX ANXA5 EPHB4 JAG1 PTGS2 TRIB1 RPS4Y1 HNRNPA1P10 SQSTM1 RPL13AP6 TALDO1
SELE PFN1 RPL9 TIPARP HMGA1 ATF4 TM9SF3 RPLP1 PTX3 PTPRO RPL27 UBE2S PIEZO1 NNMT RPS23 RPL11 FAU GARRE1 SMURF2 GPX1 RPLP2 CNBP SERPINE1 SOX17 LIPG
ARPC3 RPL14 RPL8 SAV1 ITGAV MCL1 EIF3D CBFB KLF10 ID1 PSAP CERK CYCS C1QBP RAB31 JUNB PABPC3 PTP4A1 TPI1 INHBA DDX5 JAK1 GATA6 EXT1 DRAM1
CCL2 RIPK2 CRIP2 CCN1 PBX3 TCIM NFE2L2 EEF2 SMAD6 TNFRSF12A BIRC2 USP7 HNRNPAB ZC3H12A RPL36 DKK1 SOD1 RND1 RPS24 RPL5 EIF4H RPS11 PSMD2 SRSF3 RPS18
NME1-NME2 UBC EFNA1 NME4 CDKN1A SPRY2 TNFAIP1 SERINC1 MORF4L1 AMOTL2 NUCLEOLIN TMSB10 RPL35 POM121C ACKR3 VIM IER5 CXCL3 CXCL2 NEDD9 RBMS1 TINAGL1 SERPINB2 NAV2 TBCA
LGALS1 FKBP1A NFKBIE RPL34 SRP14 DUSP1 HSPA5 ENO1 EIF3L CHIC2 NUAK2 IER3 IER2 GNG11 FABP5 NDRG1 ALDOA TNFAIP2 RPL6 RANBP9 MAP4K4 RPS20 RAN TANK RGPD8
MTCL1 BTG1 PPP2CA IGFBP4 SFPQ FERMT2 B2M SDC4 CCN2 ARF4 FTH1 QSOX1

Down-regulated or lower (213):
ACTG1, ACTN4, ADGRG6, AHNAK, AKR1B1, ANXA2, ARAP3, ARF1, ARHGAP29, ARL4A, ARL6IP1, ARL6IP5, ARMCX6, ARPC2, ARPC5L, ATP5F1B, ATP5F1C, ATP5MG, ATP6V1A, AURKAIP1, BEX3, BLOC1S5, BMP4, BMX, CACNG4,
CALM2, CANT1, CAV1, CAVIN2, CCND3, CCT4, CCT5, CDIPT, CEP55, CFL1, CHCHD2, CKAP4, COL4A2, COPB1, COPS4, COX5A, COX7A2L, CTBP2, DDX21, DEPP1, DYNC1I2, EDN1, EEF1A1, EEF1B2, EEF1G,
EFEMP1, EGFL7, EGLN2, EIF3E, EMCN, F8A1, FAM114A1, FAM124B, FAM222B, FHL2, FIBP, FLOT1, FLRT2, FN1, GABARAP, GADD45A, GAPDH, GBE1, GIMAP4, GLO1, GLRX5, GNAS, GNG5, GPN1, GSTO1,
GTF3A, H3P6, H4C3, HDGF, HINT1, HMGB1, HMGN2, HOXA5, HSD17B12, HSPA1A, HTRA1, HUWE1, HYOU1, ICAM2, IDH1, IFITM2, IFITM3, ISCU, JTB, KIT, KLF2, KRT18, LDHB, LEPROT, LIMS1,
LOC100507328, LRRC17, LSM1, LYL1, LYPD1, MAGED1, MAT2B, MDH1, MELK, MKNK2, MLLT11, MMADHC, MORF4L2, MRPL57, MTCH1, MTUS1, MYH10, NBPF10, NDUFA9, NDUFAB1, NDUFC1, NDUFS3, NISCH, NPIPA1, NR2F2,
NREP, NT5DC2, NUDT4, PABPC1, PARP4, PCLAF, PEBP1, PGAM1, PIK3IP1, PKD1P1, PPIA, PPP1CA, PPP1R11, PPP1R14B, PPP2R2A, PRDX1, PRKACB, PSMA7, PSMC1, PSMD6, PTTG1, PTTG1IP, RAC1, RAI14, RAP2A,
RASIP1, REXO2, RGCC, RLIM, RNASE1, RPL10, RPL12, RPL13A, RPL17, RPL19, RPL22, RPL23A, RPL3, RPL37A, RPL41, RPL7A, RPLP0, RPN2, RPS17, RPS2, RPS3A, RPSA, RTL8C, S100A10, SASH1,
SCRN1, SERPINH1, SLC25A3, SLC25A5, SNRK, SNRPD2, STARD7, STRAP, SULT1B1, TBCB, TCEAL9, TIMM8B, TM4SF1, TMEM147, TNFRSF1A, TNPO1, TPT1, TPX2, TRAM2, TUBA1B, TUBA1C, TUBB, TUBB3, TUBB4B, TXNRD1,
UBA1, UBB, UCHL1, VAPA, VAT1, VKORC1, VOPP1, VPS35, VPS52, XPO1, YWHAB, ZMYM3, ZMYND8
